Organism: Homo sapiens
Source: Harmonizome dataset LINCS L1000 CMAP Signatures of Differentially Expressed Genes for Small Molecules
Set type: small molecule perturbation
Association: gene-small molecule associations by differential expression of gene following small molecule perturbation
Measurement: gene expression by L1000 assay

Increased expression (46):
ERBIN CBS RETREG1 THBS2 XBP1 GADD45A MYC GARS1 1060P11.3 STC2 IGFBP3 AHR CLIC4 CEMIP IGKV4-1 CHIC2 PYCR1 HERPUD1 MTHFD2 EREG SLC7A11 MAPK13 PDGFC TFAP2A ZNF91
EIF5A CLDN3 WDR45 ARHGEF2 PHGDH ASNS IGKV1-5 ENPP1 THBS1 NUPR1 DDIT4 DDIT3 GDF15 CRISPLD2 ATF4 MICAL2 PCK2 SEMA3C HAMP ADRB2 DCN

Decreased expression (37):
- AKAP8 (A-kinase anchoring protein 8)
- BAG3 (BAG cochaperone 3)
- CALM1 (calmodulin 1)
- CCNF (cyclin F)
- CDK6 (cyclin dependent kinase 6)
- CLU (clusterin)
- CTSC (cathepsin C)
- CXADR (CXADR cell adhesion molecule)
- CXCL5 (C-X-C motif chemokine ligand 5)
- DACH1 (dachshund family transcription factor 1)
- ESRRG (estrogen related receptor gamma)
- FABP5 (fatty acid binding protein 5)
- FASTKD5 (FASTK mitochondrial RNA regulator 5)
- GATM (glycine amidinotransferase)
- GPM6A (glycoprotein M6A)
- H3-3B (H3.3 histone B)
- HOXC6 (homeobox C6)
- HSPB8 (heat shock protein family B (small) member 8)
- KIF20A (kinesin family member 20A)
- KRT5 (keratin 5)
- LRRN3 (leucine rich repeat neuronal 3)
- MCAM (melanoma cell adhesion molecule)
- NFIB (nuclear factor I B)
- NTS (neurotensin)
- PDE4B (phosphodiesterase 4B)
- PI3 (peptidase inhibitor 3)
- PLK1 (polo like kinase 1)
- PPL (periplakin)
- PURA (purine rich element binding protein A)
- RASIP1 (Ras interacting protein 1)
- RHOB (ras homolog family member B)
- S100A8 (S100 calcium binding protein A8)
- S100A9 (S100 calcium binding protein A9)
- SYNM (synemin)
- TGFBR3 (transforming growth factor beta receptor 3)
- TUBB4B (tubulin beta 4B class IVb)
- VWF (von Willebrand factor)

Gene set: BRD-K59469039_-666_A375_6.0_h_10.0_um
